MGS1044 Murine C2C12 myotube OverExp miR378 3d diff BMP2 induction osteogenic diff v WT GSE51883
Mus musculus, Enrichr library SysMyo Muscle Gene Sets

Study: GSE51883
Set type: genes differentially expressed in disease samples or models against controls
Resource: http://sys-myo.rhcloud.com/

Down-regulated or lower (161):
Itga7, Otog, Msln, Ankrd10, Tnni2, Acta1, Cox8b, Eno3, Myl4, Dhrs7c, Cav3, Spry1, Sox11, Unc45b, Aamdc, Cavin4, Chrnb1, Myl9, Lincmd1, Klhl40, Patj, Mef2c, Smpx, Atp1b1, Cfh,
Hephl1, Cox6a2, Prkag3, Tmem182, Wfs1, Celf2, Iffo1, Ybx3, Tnni1, Alox5, BC051019, Myl2, Csrp3, Fgf21, Atp2a2, AI464131, Mylpf, Casq2, Klhl30, Scx, Itgb1bp2, Mymk, Mybpc2, Myom2, Megf10,
Dipk2a, Marchf11, Sh3bgr, Tmem38b, Klf5, DUSP13, Aif1l, Hspb7, Actn3, Tspan13, Mymx, Ankrd2, Mgst1, Sema3e, Adss1, Zfp568, Tnnt3, Txlnb, Tceal7, Jsrp1, Mybph, Rap1gap2, Myh3, Sgcg, Klhl41,
Atp2a1, Otud1, Mamdc2, Smim22, Tnnt1, Mllt11, Ckm, Hes6, Cd200, Pgam2, Tmem38a, Bin1, Art1, Neb, Tnnt2, Dapk2, Myh1, Plaat3, Synpo2l, Tnnc2, Gprc5c, Popdc1, Nptx1, Apobec2, Atp1a2,
Gadd45a, Sap30, Tnnc1, Trim63, Sync, Pmaip1, Pkia, 1110002E22Rik, Chrng, Ablim3, Gatm, Itga6, Trim54, Ryr1, Popdc3, Slc44a4, Stk17b, Mb, Cap2, Lmod3, Baiap2l1, Cavin2, Lmo7, Serpinb9g, Hjv,
Rassf7, Abhd1, Myog, Porcn, Cfl2, Dusp3, Stac3, Synpr, Cacna1s, Eda2r, Mgam, Scrib, Pygm, E2f2, Acsl6, Erbb3, Trdn, Egln3, Casq1, Lrrc39, Myoz2, Ehd4, Aspa, Tm6sf1, Clcn5,
Rbm24, Lmod2, Srl, C1qtnf3, Pdlim3, Ccn3, Cacng1, Actc1, Ptgis, Chrnd, Tubb6
